# CHST13

Organism: Homo sapiens
Source: CM4AI KOLF21J CRISPRi Gene Perturbation Atlas, Harmonizome

Up-regulated genes (229):
AADACL3, ABCC2, ACE2, ACKR1, ACSBG1, ADTRP, AJM1, ALDH3B1, AMER3, AP1S1, APOB, APOOL, ARSI, ASCL2, BCL2L2, BFSP2, BHMT2, BLNK, BMPR1B, BMX, C11orf42, C1QTNF9, C20orf144, C6orf118, CALD1,
CBLB, CCDC116, CCDC157, CCDC61, CCDC83, CCR6, CD5, CDC20B, CDCP2, CDS1, CELA2A, CER1, CFAP54, CFHR4, CHIT1, CHST4, CLDN22, CNTN6, CPED1, CRX, CRYAA, CRYZL1, CSF3, CSH2, CTNNA3,
CTU2, DERPC, DIRAS2, DLEC1, DMP1, DNAI7, DPPA3, DSCAM, DUOX2, EDARADD, EZHIP, FAM217A, FAM90A1, FANCE, FBXL20, FCER1G, FER1L6, FLACC1, FLI1, FOXB1, FSBP, FYN, GC, GDPD4, GFI1B,
GIMAP4, GJA9, GNRH1, GOLGA6A, GPR20, GPRC6A, GRHL3, GRM6, HES3, HHEX, HIF1AN, HK3, HKDC1, HOXD13, HSD17B13, HTR4, IGFL3, IL21R, IL25, ING2, INSL6, IRX4, ITGB7, JAML, KCNA7,
KCNC2, KLF2, KLF4, L1CAM, LANCL1, LCN15, LEKR1, LHX1, LILRA6, LRRC25, LRRN4CL, LST1, MAG, MAGEB1, MCOLN2, MEIS2, METAP1D, MICAL2, MILR1, MPL, MRLN, MS4A13, MS4A4E, MTM1, MTMR9,
MUC5B, MYF5, MYO1A, NEUROD2, NKX2-6, NMU, NPC1L1, NPHS2, NPL, NR4A3, NYX, OR2B6, OR2L2, OSGIN1, OVCH2, OXER1, OXGR1, P2RX2, P2RY6, PARD6G, PCDHA5, PDCD1LG2, PDYN, PDZD9, PLA1A,
PLD3, POM121L2, PPWD1, PRADC1, PRDM12, PRSS21, PTGDR, PTGER1, PTP4A1, PTPN7, PTPRK, RAB7B, RASGEF1A, RASSF6, RBM19, RLN3, RNF126, RPEL1, RXFP2, SAMD15, SCN2B, SCN3A, SCRN1, SDSL, SERPINE1,
SGPP2, SH2D1A, SHARPIN, SHC1, SHOX, SIGIRR, SIGLEC1, SIGLEC9, SIRPB2, SLC1A2, SLC22A9, SLC38A3, SLITRK1, SMPD1, SNX29, SOAT2, SOX18, SPDYC, SPEM1, SPINK4, STK31, STX8, TADA2A, TAS2R46, TBC1D21,
TBCCD1, TDRD9, TGIF1, TGS1, TMEM117, TMPRSS15, TNFRSF9, TNRC6A, TRIM26, TXNDC17, UBR2, UCN, UPK1B, USP50, VDR, VHL, VSTM2A, WDR77, WFDC6, YJU2, ZBTB37, ZC3H11C, ZNF132, ZNF268, ZNF320,
ZNF384, ZNF683, ZNF804B, ZNF837
